Organism: Mus musculus
Source: Enrichr library Drug Perturbations from GEO
Set type: genes differentially expressed after treatment with a drug or compound
Resource: http://www.ncbi.nlm.nih.gov/geo/

Up-regulated or higher (308):
1300002E11Rik, 1700012B07Rik, 2610027H17Rik, 4633401B06Rik, 4930579G24Rik, 4931408D14Rik, 5730406G12Rik, 6720475J19Rik, A1cf, Aacs, Aadat, Abcd3, Abhd1, Abhd3, Abhd6, Acaa1a, Acaa1b, Acacb, Acad11, Acadl, Acadm, Acadvl, Acbd4, Acot1, Acot2,
Acot3, Acot4, Acot8, Acox1, Acsl3, Acsl4, Acsl5, Acss2, Actr6, Adam32, Adgrg2, Adipor2, Adprs, Adtrp, Akr1c18, Akr1c19, Aldh1a1, Aldh1a7, Aldh3a2, Aldh9a1, Alpl, Als2cl, Aox1, Apol7a, Aqp3,
Arl8b, Asic5, Aspa, AU018091, B230114P17Rik, B230214O09Rik, Bach2, Bbox1, Bcl9, Bdh1, Bex2, Bkgd, Ca7, Caln1, Casp8, Ccdc25, Cd1d1, Cd46, Cda, Cdcp1, Cela2a, Cela3b, Ces1d, Ces1e, Ces1f,
Ces1g, Cfap144, Chkb, Chrna2, Cidec, Clps, Cmbl, Cox6b2, Cpne5, Cpt1b, Cpt2, Cr1l, Creb3l3, Crot, Ctif, Ctrb1, Cubn, Cxcl10, Cyb5b, Cyp2j5, Cyp4a10, Cyp4a12a, Cyp4a14, Cyp4a31, Cyp51,
D3Ertd711e, Dbi, Dcakd, Decr1, Decr2, Defb1, Dennd2b, Dgkh, Dhcr7, Dhrs4, Dnajb9, Dusp9, Ech1, Eci1, Eci2, Ehhadh, Elovl2, Elovl5, Enpp4, Entpd5, Ephx1, Ephx2, Epn3, Etfb, Etfdh,
Fabp1, Fabp2, Fasn, Fas, Fbp2, Ffar4, Fgf21, Fkbp10, Ftl1, Fzd7, G0s2, Gadd45b, Gale, Galk1, Gm19696, Gm8221, Golm1, Gpam, Gpat3, Gpbp1l1, Gpr39, Gstt2, Gtpbp10, H2-Q6, H2bc4, H3c15,
Hacd3, Hadha, Hadhb, Haus7, Hilpda, Hmgcs1, Hmgcs2, Hsd17b11, Hsd17b12, Hsd17b4, Hsd17b7, Hsdl2, Hspa1b, Hspe1, Hsph1, Idi1, Il1rn, Insc, Irak2, Jun, Kdsr, Krt20, Krt23, Lactb2, Lamb3,
Lepr, Lgals2, Lgals3bp, Lgals4, LOC100505088, Lonrf3, Lpcat3, Lrch2, Lrp6, Lrrc24, Lrrc39, Lss, Manba, Map1lc3a, Mcrip2, Mgll, Mlycd, Mmd, Msantd4, Mtap, Mttp, Mvd, Myom1, Naaladl1, Nceh1,
Ndufab1, Nek3, Nln, Nudt12, P2ry14, P3h4, Palb2, Palmd, Papln, Paqr9, Pbx1, Pcolce2, Pcsk9, Pdk4, Pex11a, Pir, Pla2g6, Pla2g7, Plin2, Plin5, Plpp5, Pltp, Pmvk, Pnliprp1, Pnpla3,
Ppcs, Ppp1r3g, Psmd4, Pwwp3b, Pxmp4, Qpct, Rab30, Rab9, Raet1a, Rarres1, Rbm45, Rdh11, Retsat, Rnf186, S100g, Sar1b, Cd36, Scd1, Scd2, Scgb3a2, Sco2, Scyl2, Sdc1, Serinc2, Serpina7,
Serpine1, Aig1, Sftpc, Sgk2, Sh3bgrl2, Shtn1, Slc19a2, Slc22a5, Slc23a2, Slc25a20, Slc25a30, Slc25a34, Slc25a4, Slc27a2, Slc35f5, Slc36a2, Slc39a5, Slc7a9, Smcp, Soat1, Socs3, Xdh, Spon2, Suox, Tacc2,
Me1, Tdrp, Ten1, Tenm3, Tgoln1, Tgoln2, Them4, Them7, Tjp3, Tlcd5, Tmcc3, Tmem120a, Tmem135, Tmem254, Tmem82, Tnfrsf12a, Tnnc1, Tor3a, Trgv3, Trim6, Trim71, Trpm4, Trpv2, Try5, Uck1,
Vldlr, Vnn1, Vwa8, Zfp105, Pex1, Zfp667, Zmynd12

Down-regulated or lower (292):
Wsb1, Sult2a2, Hsd11b1, Cyp8b1, Tkfc, Slc25a47, Mgst2, Gstm2, Etnk2, Slco1a1, Cyp2f2, Slc3a1, Col27a1, Aox3, Enpp2, Tat, Tstd3, Lect2, Mbl2, Prlr, Dbt, Apoc3, Hp, F5, Cyp2d9,
Itih1, Sardh, Snx10, C4b, Dtx3l, Rdh9, Slc16a12, Gnmt, Tes, Ugt1a10, Gbp8, Igkv6-23, Hes6, Hsd3b2, Pck1, Akr1c14, Nat8f1, Tcim, Asl, F7, Cyp7a1, Igfbp4, Tnfaip8l1, Ly6e, Gsta1,
Ca5a, Akr1c20, Dhdh, Irf6, Serpina3m, Fcnb, Arrdc3, Gpx7, Npb, Cd274, Plvap, Nrbp2, Ugt2b1, Cps1, Stra6l, Slc4a9, Eppk1, Lbp, C1s1, Gpc4, Pmp22, Ednrb, Upb1, Slc37a4, Iigp1,
Ceacam1, Epx, Fgf1, Gbp6, Smim5, Chn2, Gckr, Abcg5, Fetub, Gpc3, C1ra, Cdo1, Hc, Tmem141, Cth, Zfyve9, Cyp2c37, Egfr, Dnajc12, Cpm, Mup10, Ano9, Carmil1, Dct, Pde6c,
Hnmt, Sh2d4a, BC021614, Ass1, Ndrg2, Cyp3a41b, Tstd1, Slc66a1, Hsd17b6, Ca3, Tff3, Aldh1b1, Serpina5, Ppp1r3b, Papss2, Cyp2d26, Cyp2c39, Fgl1, Azgp1, Cyp39a1, Cldn3, Lrtm1, Etnppl, Macrod1, Mug3-ps,
Ces1c, Gls2, Gsta2, Acsm5, Ccdc68, Pkdcc, LOC102635020, Tmprss6, Cyp2d22, Rhbg, Orm1, Pdk2, Ttpa, Sds, Dnmt3b, Sult5a1, Agmat, Aspdh, Ccl9, Mup7, Cyp2c50, Pigr, 1110006E14RIK, Colec12, Nrn1,
Kyat1, Slc45a3, Hrg, Cyp2e1, Apof, Sult3a1, Fst, Marchf3, Lrg1, Lpin1, Reps2, AI464131, Hal, Ifi202b, Phlda2, Pth2r, Ifi47, Ttc36, Pycr1, Tgtp1, Tgfbi, Cyp2c68, Sec14l4, Ugt2a3, Gpt2,
1810010H24Rik, Ggt1, Nmi, Myo1c, Amy1, Stap2, Amy2a4, Cela1, Igfbp3, Fmo3, Fhad1, Snai2, Tmem14c, Enho, Ak7, Slc16a2, Prr16, BC089597, A830021M18Rik, Apoa5, Myo1b, Osgin1, Pah, Ifi44, Stab2, Angptl8,
Cd177, Ugp2, Ces3b, Gbp10, Slc6a12, D630039A03Rik, Lhx2, Comt, Alcam, Atosa, Nlrp12, BC052688, Fam47e, Mug1, Bche, Serpina4-ps1, C4bp, Col3a1, Iyd, Cyp2c54, Upp2, Camk1d, Foxq1, Lrrc3, Errfi1,
Mogat2, Thrsp, Ifitm3, Aifm3, Aldh1l1, Spns2, BC025446, Cyp3a25, Mpc1, Pglyrp2, Cyp4v3, Gpld1, Gpr155, Serpina3k, Arhgef26, 4932433N03Rik, Zbtb20, Cyp2c70, Cdkn1c, Akr1d1, Ecm1, Ppargc1a, Rbp2, Pipox, Ocstamp,
Efemp1, Tdo2, Sult1a1, Cyp2d10, Gramd1c, Baat, Ifih1, Ak3, Cyp1a2, Ptgr3, Vsig4, Smoc2, Serpina3n, Acnat2, Akr1b7, Rgs2, Akr1c6, Retreg1, Cyp2a5, Entpd2, Slc25a23, Spp1, Serpina1c, Slc22a7, Itih4,
C1rb, Pon1, Ear3, Cyp2g1, Aqp1, Pdlim2, Tango2, Il6ra, Gm2590, Dcxr, Rnf217, Plppr1, C8a, Nr1i3, Susd1, Mat1a

Set: Perfluorooctanoic Acid 9554 mouse GSE13044 sample 3517
Study: GSE13044
